Gene list: Perturb_14334_KD_NMNAT2_SRP251743
Species: Homo sapiens
Database: Harmonizome dataset PerturbAtlas Signatures of Differentially Expressed Genes for Gene Perturbations
Description: KD perturbation targeting NMNAT2 in ovarian cancer cell OVCAR3 cell line (Study accession: SRP251743) (PerturbAtlas)
Set type: gene perturbation
Association: gene-gene perturbation associations by differential expression of gene A following perturbation of gene B
Measurement: gene expression by RNA-seq

Increased expression (1):
RTRAF
